Organism: Homo sapiens
Source: BioGRID ORCS
Library: Brunello (human) (CRISPRn, knockout, Cas9)
Format: Pool, positive selection
Genes scored: 19364
Analysis: Z-score based on MAGECK score
Hit criterion: Score.1 (ZLFC) > 1.54
Study: Carnevale J (2022), PMID 36002574

Hits (906):
ELOB, CBLB, ADGRE5, NMT1, C8orf44, RASA2, TMEM222, DGKA, OTULINL, TP53BP1, ADORA2A, PDCL, CLDN24, ZC3H12A, CMTM2, AGO1, FUT5, LRRC47, RPRD1B, LARP7, STAT6, TRAF3, CCNG1, ZNF506, LINC01619,
ATXN3, GCGR, ATN1, ELOC, DGKZ, GABRA1, SMAD6, SIGLEC12, GJB2, TPP2, PIGM, KIF9, ABCB1, SPAG11A, DNAJC5, RNF7, DYRK1A, STAR, PPP6C, ZNF470, SYNRG, ICA1, GTPBP10, CLTB, APH1A,
DUSP4, TAS2R10, CCDC88C, ZNF764, OR1L6, ZFP36L1, ATP5ME, PLLP, PCBP2, OR8D2, ZNF501, FOXL1, PCDHB16, CDKN1B, LENG9, ADCY7, EGLN2, VPS37D, RNF182, ZEB1, MUCL1, BEND7, MEF2D, ERMAP, HOXA5,
LCLAT1, ZNF572, MRPL57, B4GALT5, LSMEM1, IL22RA1, CAMK2B, SOCS1, TCEAL6, CDKN2AIP, SPG21, CLCN1, CGB1, GP1BA, CYRIB, TNFAIP3, PON3, WWOX, SOX4, TMEM89, UQCC3, ZNF285CP, NDUFS1, SOCS3, MTRF1L,
BAZ2A, ACOX3, CPB1, C12orf56, CUZD1, ULK4, NDUFB4, DARS2, NKIRAS2, STPG3, DNAJC2, NDUFV1, PELI2, PKD1L1, GLT8D2, LONRF3, CPA6, ADA2, TBC1D10B, PURB, TESC, C1orf198, ADRA1D, TIPE1, FBXW4,
RPS6KL1, ZNF783, ERLIN2, ARPC1B, ADAT1, TSR3, GATB, CERS4, MXRA8, ZNF408, OPN3, BIRC6, NPR1, CD5, ATXN7L3, ODAD1, BOC, TMEM167A, MMP3, TH, GLIS2, RBAK, CNGB3, CD58, PRCP,
CEP162, BLCAP, ATP11AUN, THBS3, NOX1, RAB12, PTPRZ1, TMEM68, H4C12, HSPA4L, LRRC26, ARL6IP6, SPIN1, PIGY, KCNS3, LIN52, NDUFA2, EOGT, CYYR1, CDK10, EIF4EBP1, LZTR1, LINC02897, ISCA2, PPIB,
CFAP184, NHERF1, HCCS, STIMATE-MUSTN1, SNX29, GSK3B, CST8, RBPMS, IER5, NF2, GPS2, CFB, APBA3, RASAL1, ST3GAL4, CLDN22, PSMD2, LONP2, DNMBP, KATNAL2, SSX1, TBL1Y, SCML1, CHRNA2, GHSR,
ABCE1, SRCAP-AS1, HBZ, FAM229B, GNAI2, FGF13, ATXN1, BCL2, TMEM45B, ENDOD1, CCL28, CDH8, PROB1, UBA6, PAPOLG, NAA16, MFSD11, TNIP1, ZNF426, KNCN, TSC1, ZNF219, SMARCD2, SOBP, PLXNA4,
HNRNPCL3, SOX18, PARP1, CDX2, BCL6, H2AC16, LONRF2, TEK, NDUFA6, KLHL24, TRIM8, SLC66A1, DHPS, MRGPRF, PPP1R1C, UTRN, SLX4, ZNF283, CXADR, SLC6A14, GNB2, POLD4, ZNF334, TNS2, JAKMIP3,
ANKRD7, VDR, PPP1R13B, YARS2, ZFR, SLC22A31, CLEC4M, DAPK2, BCAP31, ZSWIM1, CDKN2B, MRPL3, GGT5, CIB3, CHGA, CUL4A, OR8G1, ARGLU1, PDE4C, HSFY2, AIMP1, LDHAL6A, TRIM68, RERGL, UBE2V1,
AJM1, TRIM27, ARHGAP15, MNX1, GON4L, TRIM23, FAM221A, SLC23A2, OR1L1, DLEU7, PACSIN1, HLA-F, METTL16, GREB1L, C17orf58, AQP11, FAXDC2, LRPAP1, TLCD4-RWDD3, EXPH5, AKAP4, PCNX3, STK39, MTX3, LRP5L,
KBTBD8, SYF2, LAP3, UQCR10, TRMT10C, NDUFAF3, MIER1, WDR37, MRPS26, EXOG, TTYH3, MYCBP2, TNFSF18, AP3S2, IL36RN, MRPL55, CHP2, PDE5A, STYXL2, ZFYVE28, NDUFS2, ATP5MC3, ARF4, TREM2, C2CD2,
DPF1, SCN2B, OR5AN1, AQP10, POTEB, HOOK1, CIMAP1B, ROM1, METTL24, SH2B3, BTC, UBE2F, TULP1, ARIH2, GNA13, SDHAF1, AKAP1, NSG2, ELMOD1, TRIM72, C2CD4A, F10, MEIS1, HAPLN2, CRYBA1,
ITM2A, IL27, ARPC3, SPSB4, LEP, TLR7, ZNF784, QNG1, TMSB15A, GIMD1, OR52I1, GFI1B, RNF17, ACSM6, SNX14, CYB5D1, ANKRD36, CRNKL1, TRPV5, ATXN7, TMEM106B, FMNL2, ZNF608, RHD, BEX2,
LEPROTL1, FOXD4L3, SNAI1, C6orf52, GRPEL2, FGD6, BANF2, KIAA1958, SGTA, CFLAR, KCNQ1, FNIP1, TEX22, SLAMF8, PDE4A, TIE1, ZNG1A, GGT7, CYC1, ZBTB47, PTPRN2, SLC35D4, ZNF567, SMARCC2, MIDEAS,
PTPN6, VWA5B1, DLL3, ARLN, EDEM2, ZNRF4, AFDN, KDM4B, SIGLEC15, PP2D1, CCDC167, ASCL4, TCEAL5, ZNF138, ACP5, RBPJ, CSMD2, MEFV, SERPINB4, MIA, OVCA2, PCF11, C14orf119, FAM111B, PRCC,
S100A7A, ARID4B, CSNK1A1, KLC4, EDC4, LAPTM5, ANXA2R, APC2, SNAP23, NYAP1, CNOT6L, GSKIP, PHF20, MUCL3, PKM, PBLD, TANK, IQCH, ACKR1, FAM76A, FGFBP3, DOCK3, HADHA, TIPE2, PAOX,
RNF167, ZNF320, TGFBR2, PEAK3, DYNLRB1, EEF2KMT, VAPB, HSD17B11, ULBP3, SH3PXD2B, IGLON5, ZNF511, ZXDB, KCNJ1, RFX7, PCYOX1, BCL2L1, KLHL3, ZNF676, TOM1, EPB41L1, KCNG3, C21orf140, SMUG1, C8orf48,
NRROS, BBS7, CCNA1, PCCA, TTC13, LINC02901, CLEC9A, CLASP2, PRDM11, SLC25A38, SORBS1, DDX43, CRIPTO, COX5B, DIO3, ASF1A, IFIT3, RNF122, IL4R, TMEM175, BCKDK, SLC3A1, OR1M1, STAC, TULP2,
NUP54, NonTarget.CTRL250, TRIM9, MRPL39, MME, CRYZL1, DGKB, ABAT, KRT39, SPZ1, IGF1, RFX1, EXOC3L1, LRRC3, BTK, CCDC51, EIF2D, EGR4, HIGD2A, ANGPTL1, ANKHD1-EIF4EBP3, PRSS50, SLC49A4, PLEKHA4, SUCLA2,
OR10H2, CYP2C18, ZBTB26, METTL2B, RALGDS, CDAN1, LY6D, SLC2A6, OR2C1, SFT2D3, PRSS54, VPS8, UBE3D, STK38L, NBL1, WFDC3, CCDC187, PNPLA3, TM9SF2, MYLK, NEURL1, USP26, SMDT1, SH3BGRL, CCDC27,
RGS22, ZNF844, TRPM8, NDUFC2-KCTD14, TTL, LILRB2, WNT3A, FLJ45513, B3GNT5, ADI1, FAM89B, FIBP, ATP6V1G2, SLFNL1, REPS2, NDUFB9, STK35, RGS21, SYCP1, H2AC13, KCNQ4, DNM1L, ABCA6, CLDN10, KCNA2,
EHF, TTC5, ZFAND2B, POTED, CST2, ARMC9, GPR78, PCDHB2, DRC12, BCL11B, IL18BP, IL17F, GSTM2, TMEM168, MRPL16, PFKFB1, GPR101, OXA1L, NANP, CLNK, MRPL30, ING4, ASB17, YWHAH, ALK,
REX1BD, HEBP2, CD14, SLC2A11, CTBP1, MATCAP2, CATSPER1, MRPL38, FCMR, LACTB2, CNTROB, CRH, C6orf118, DIAPH1, NOTCH1, BORCS8-MEF2B, MRPS30, LRRC1, ZMYM1, PKHD1, MYO1H, GTSE1, SLC26A8, ZNG1C, XKR3,
TBC1D20, NLRP14, TIAM2, RSAD1, POLA2, PATE1, CABIN1, ARGFX, CHST5, AARS2, CES5A, TFDP1, INTS1, PGBD3, LAMB1, TUBA3C, SWAP70, PWWP2B, TMEM183A, COXFA4, THNSL1, PIK3AP1, ALS2CL, SLC12A2, ZFP3,
GRAMD1B, TAB1, UGGT2, AQP2, CES1, TMEM87B, ZNF772, DLGAP2, FAR1, GABRR3, CD200R1, USP17L8, ZP4, NALCN, NAGA, CELF2, CHRM4, TPPP2, COX7B, CCDC191, KIF17, PPP1CC, SPATA17, CCDC85B, SPRYD4,
MAGEB2, MRPS18C, MGME1, KRTAP2-2, LGALS12, MRPS25, H2BC12, KIAA0232, CD9, LRRC74B, TKTL1, AACS, SLC23A1, DNAJB14, IQCC, MYCT1, SYNGR1, GLCCI1, MRPL44, OGFOD3, DRC10, NOS1AP, CLDN3, UFC1, ARHGAP27,
GUCA1A, CTSC, SEMA5B, BMP3, NTAN1, SLC26A6, AZIN2, BLM, PPIAL4A, CCDC74B, GBP2, ARL16, NUBPL, ECSIT, SHROOM1, GIMAP7, ARSB, ADAMTS3, OR6K6, BCAT1, CFAP221, NFKBIE, SPANXN2, GBA2, MCTP1,
NonTarget.CTRL139, SETD3, CCL14, TMEM259, FRG2B, SLC25A29, ACTRT3, GNAZ, KLF2, TM4SF4, TFAP2B, OR51L1, HTR4, PON1, MALSU1, PLEKHG6, ZW10, CALN1, MED25, SLC35E2B, S1PR4, BPIFB2, ITGA6, NAT2, GRM5,
ERAP2, ARL10, RAB40B, NXF2, PNN, RALB, SRD5A3, NUP210, CCDC107, SSUH2, UBQLN3, B4GALT3, SMIM43, HLA-B, AEBP2, SEMA3C, BRCC3, MDM4, LIMD2, MAGED1, IL24, ZNF821, MMP10, ANTXRL, PFKP,
TNN, CFAP119, ANO6, LILRA6, UST, BAZ1B, CFAP45, AUP1, CLEC7A, PUM1, FOXB1, BTAF1, KLHL6, FNDC10, RNF11, WDR6, DMBX1, TAS2R19, BOD1, SCNN1D, ACOT8, ZNF83, DTNB, PARD6B, CMBL,
CCL3L3, MRPS28, DNAJC6, AURKC, ZC3H12C, ZC3H3, PLD2, WASF2, H4C14, SELENOP, MMP8, ACP3, GAB3, CHRD, PSG1, BRI3BP, ACLY, WIPF3, ACBD7, G6PC2, PSMC3IP, KRT33B, NDFIP2, GZMB, ERLN,
TMEM245, NAPRT, KIF3A, PCCB, ADORA1, S100A2, RAB23, LAMB4, NFYA, MGARP, SETD4, FOXRED2, MAPKAPK3, OR10V1, CDH13, USP17L1, MBD2, WIPI1, BDH1, NKX2-4, DTL, POGLUT2, FBXO28, SLAMF1, TAF7L,
ESPNL, MAPDA, OR10J1, UNC45B, DRD1, UBE2G1, SEZ6L2, ANKAR, ORM2, TCEA1, KDM8, IMPA2, OR51Q1, ISM1, INHA, NonTarget.CTRL36, FIGN, ZNF549, FBXO38, MRPL18, VSTM2L, MRPL41, SLC7A4, DCUN1D2, EIF2AK2,
GXYLT1, TENT5D, NMT2, CXXC5, DYNLT5, MAL2, CHAC1, H2AB2, DLX4, HTR5A, POLK, TMEM125, C1orf21, NCOR1, SPHK1, MUC13, F2RL1, ARMCX5-GPRASP2, OXER1, PRG3, SLBP, ITIH5, SIGLEC14, H2BC7, NDUFA10,
UFL1, TMEM120B, BPIFA1, NPM2, AIFM1, MGAT4C

Screen: Increased resistance to  suppression of T-cell proliferation in Primary T-cells, CGS-21680 20.0 µM
KO of the hit genes results in increased proliferation of T-cells even in the presence of suppressive conditions
Cells: Primary T-cells (T cell)
Setup: Drug Exposure, 17 Days, CGS-21680 20.0 µM
Phenotype: cell proliferation
